STAT1 (DataSet_01_21)
Homo sapiens, KnockTF

Method: differential expression after knockdown or knockout of a transcription factor or cofactor; direction is not given

Most changed genes, in the source's order (500):
CALB1, ERO1A, ANXA5, CNOT7, HEPHL1, IL1A, SERPINB2, SDCBP, TMEM106B, BNIP3, THBS1, EIF3E, LUM, CAV2, SLITRK6, NDUFB5, H3C11, H4C3, UGP2, VTA1, MMADHC, PDIA6, RIDA, EIF3M, BZW1,
PAICS, SLC71A2, COPZ1, MRPS28, NEK7, RNF141, TMX1, MMP1, RPL9, MRPL45, TRAM1, IFI44L, EGLN3, RCN2, PPP1R3C, HSD17B12, DYNLT1, NT5E, MMP10, CD109, PSMA2, HSPA4L, CASP14, VBP1, ARL6IP1,
OAZ1, KDELR2, SCYL2, C1D, UBE2D1, SERPINB3, DAD1, VPS35, ODC1, IFIT1, ARL6IP5, ABCE1, SERPINE2, VAMP3, METTL5, AKR1B10, LAMC2, ARPC3, SERPINB1, CDC50A, CDK6, TMEM123, NRIP1, PGM3, RAD21,
DCTD, SQLE, NAMPT, CISD2, CCDC91, H2BC4, PBK, CKS2, RECQL, SPPL2A, PRDX6, MYL12B, ACSL3, ERAP2, TUBA1C, CCT4, AREG, ECHDC1, ERRFI1, NIPSNAP2, TMBIM6, ATP5F1B, PRELID3B, SKA2, DPM1,
TM4SF1, ATP6V1C1, IFI44, CDC123, SBDS, HSP90AA1, LPCAT2, MAD2L1, HSDL2, MIR21, ITGA2, ARF4, IL6ST, ANLN, CD164, PLS3, C1S, H1-5, OAT, NRG1, DCBLD2, MRPL42, MMP13, APP, TMEM14B,
DNAJB1, PLOD2, ZMPSTE24, ANO6, LMAN1, DSG2, ME2, GPN1, GPD2, REEP3, TMTC3, ATP13A3, CTSB, UBE2W, PAK2, PSMB7, KLHL13, HSP90AB1, ALCAM, HACD2, G3BP2, HYCC1, BPNT2, LDHB, ITGB3BP,
USP53, PSMD5, PSMA1, CCT2, ITFG1, AGR2, RO60, PSMA5, DAZAP2, LTBP1, TMEM167A, UGCG, CLCA2, MINPP1, SNORA40, DERA, LTA4H, NDUFAB1, SLC39A6, SLC35F5, SOD1, SEC61G, LAPTM4A, CHCHD2, TAF9B,
GTF2B, DDIT4, P4HA1, ARRDC3, CLIC4, AURKA, ELOVL5, LZIC, GNG12, ATP5MK, YME1L1, NUCB2, POLR2K, SNAI2, ATP6V1D, CPD, TFRC, TARS1, ASAH1, PSMB4, IARS2, ENO1, SNORD78, RAB1B, REXO2,
DNAJC10, SCAMP1, SURF4, GNAI3, TAF13, RBX1, CCNI, CCNC, ORC5, PRPS1, CDC42EP3, YWHAE, LDHA, MRPS35, DNAJC3, LANCL1, SNX3, MOSPD2, KPNA2, S100A2, RPL21P28, CXCL10, OSMR, ACTR10, LNPK,
ATP1A1, FAM111B, TMED10, CAB39, COPB2, ZBTB41, TRMT112, NEDD1, RRM1, RCN1, JKAMP, P3H2, LYPLA1, ERMP1, LIPA, CAND1, PRCP, GALNT1, UBA3, FGFBP1, SPRR2A, PPA1, PSMA3, NQO1, SERPINB5,
MYO1B, IL1B, FARSB, ADIPOR1, SLC33A1, STEAP4, HAX1, PNP, STAT1, RAP1GDS1, GGH, INPP4B, SLC44A1, TCP1, CPNE3, KPNA4, SPCS2, NDUFC2, GORASP2, SPINK6, SLC25A32, MRPL51, OSTC, MORF4L2, BROX,
PSMD14, ITGAV, SLC71A1, TM9SF3, RSL24D1, TSPAN3, SLC6A15, IL1RAP, PLRG1, SSR1, PDIA4, ANAPC16, RPS13, PICALM, TMEM106C, INSIG2, EIF3I, PPP1CC, WSB2, SELENOI, NUDCD1, NIPSNAP3A, GNB1, EIF2S1, DYNLT3,
HSPA13, AHR, MFAP5, SNX9, STT3A, IDH3A, TBL1XR1, ARMC1, AZIN1, NAXE, CDK1, PSMD8, TNC, PHB2, VAMP8, DARS1, VPS26A, CASP1, KITLG, IL10RB, COPS4, ATP5MF, LNPEP, DNAJA2, TAX1BP1,
HAUS6, NSMCE2, ILF2, NAP1L1, GPI, SLC7A11, PCMT1, LSM12, MRPS15, YKT6, MET, H2AC21, COQ10B, CDKN3, RPS15A, NUDT21, RACK1, NAA15, ERP44, RAB14, ALDH18A1, ITGB6, RPN2, TUBB, ATP6AP2,
TMED2, PSMA6, UTP11, PRDX5, RPS3, GOLT1B, SEC23A, EIF2A, RAB2A, NBN, F3, DTX3L, PSMB1, LAMP2, RPL6, EIF4EBP2, ELP4, DRAM1, SUMO1, SPCS3, HSP90AA6P, CAP1, SPATS2L, FKBP14, RAB7A,
MFSD1, DEK, KYNU, ADAM9, MAOA, SDHB, COPA, SLC30A6, EIF3L, MRPL47, TMEM184C, SLC38A1, ARG2, SRPRB, SUB1, GPSM2, CEPT1, ELOVL1, GLUD1, YES1, TXNDC12, SNAPC1, GLCE, HERPUD1, BUB3,
BBOX1, RPS17, RPL26, SMU1, RPS3A, ATP5PO, ATXN10, PJA2, GHITM, HSPA8, TMBIM1, GPR87, SPRR2B, SCRN1, PCMTD1, GNG10, TCN1, POGLUT3, RTRAF, CLTC, UBA2, SELENOT, MRPL1, RPL21, UBLCP1,
DCTN2, NCAPG, UBA6, PLEKHA1, UTP4, GSPT1, NAE1, DDX18, IFNAR1, GOLGA7, FKTN, COPB1, CASP4, BMPR2, USO1, CAV1, PUS7L, ZFAND6, APPBP2, S100A10, ACTR3, GFUS, LTAP1, HIPK3, FAABTP,
FRMD6, IFI27, TIMP1, FBXO3, HBS1L, FZD6, UFC1, TIMM17A, PARVA, TRAPPC4, CYB5B, MXD1, COMMD8, CCT5, RAP1B, EPCAM, RAB11A, RPL18, XPO1, SERINC1, IFI6, PREPL, CCNB2, RAB8A, HIBADH,
PTDSS1, NDUFB9, CDC26, DRAM2, NRAS, MTCH2, LIMA1, MT2A, PSMD1, GALNT3, H2BC12, CMPK1, SHOC2, KRAS, CCT7, PEX3, GNS, KCMF1, CCT6A, CORO1C, YWHAQ, YWHAB, DERL1, H2AC20, S100A16
